Organism: Homo sapiens
Source: Enrichr library LINCS L1000 Chem Pert
Set type: genes differentially expressed after treatment with a drug or compound
Resource: https://clue.io/

Up-regulated or higher (104):
AARS1, ABLIM1, ACTL7A, ADGB, ADH5, AGO2, AKT3, ALDH18A1, ANGPT2, ANK2, ARB2A, ARID5B, ART1, ATXN10, AURKA, BCKDK, BCL10, CA3, CA4, CAMSAP2, CCDC85B, CCNA2, CCT6A, CD80, CDC25C,
CDK13, CERS4, CRYGB, CRYGC, CXCR5, CYP39A1, DCAF11, DCSTAMP, DDX27, DNAJB2, DNAJC16, DTL, DUSP3, DUSP7, EHD1, EI24, EIF1AX, FAM182B, FAM184A, FBXO24, FDFT1, FMO2, FOXI1, GABRP, GPER1,
GTF2H2B, HDAC6, HNRNPD, HTR5A, IDH2, IDUA, INVS, IPPK, ITGB3, ITPR2, KAZALD1, KAZN, KCND3, KCNF1, KCNK7, KDM4A, KLHL27, LAMB4, MAPRE3, MLN, MRPS12, NFATC3, NPAS1, NR0B1, NR0B2,
NR1H2, NTRK2, NUS1P3, NUSAP1, OGT, PCNA, PDE3B, PLA2G2E, PLS1, PRPF4, RAC2, RBM6, RNF34, SLC26A1, SYK, TCP11L1, TCTA, TFDP1, TG, TMT1A, TRIM13, TSPYL4, UQCRC2, WSB1, ZNF821,
ZSCAN32, ZWINT, ZXDB, ZXDC

Down-regulated or lower (138):
ABCB6 ABHD2 ACAA2 ACSBG1 ADAM17 ADCY2 ADCY3 ADSS2 AGBL5 AKT1 ANGPTL2 ANKRA2 ANXA11 AP3D1 APC APC2 ARF1 ARHGAP28 ARHGEF2 ARID1A ASIC2 ASPH ATF7IP ATXN7L1 BATF
BCLAF1 BGN BRD4 BTN2A2 BZW1 C11orf71 C22orf31 CA12 CACNG4 CACNG5 CAND1 CASP2 CATSPERG CBFA2T2 CCDC59 CCL11 CD6 CD7 CDC14B CDC42EP2 CDKN2D CENPS CEP135 CEP170 CFLAR
CHD7 CHST3 CILP COASY COL11A2 COX5A CTAGE1 CTBS CTDP1 CTDSP1 CTR9 CYTL1 DARS1 DDX28 DDX31 DNPH1 DPH2 DPP6 DPT DPYSL3 DRAM1 DYNLT1 EIF2S2 EIF3M EIF4E2
EIF5A EP400 ERBIN ESRRA EXT2 FGA FGF5 FLNB FNDC4 FOXA2 GAPDH GGA1 GGA2 GMNN GRN GULP1 HFE HGF HGFAC HLA-DMA HMGCS1 HNF4G HSPG2 IDH3G IKBKB
IKBKE KIF14 KXD1 LPGAT1 ME2 MNAT1 MUC1 NAXD NOTCH1 NUSAP1 PECR POP4 PRCP PRR16 PSMC4 PTGES PTPN1 RBM48 REX1BD RFC2 RGS2 SH3BP5 SLC19A4P SLC37A4 SLC5A6
SMNDC1 SPDL1 SSBP2 TBC1D9B TCERG1 TEX41 TGFB1 TNIP1 UBE3B UBE3C URI1 YJU2 ZNF10

Gene set: CPC006 HA1E 24H-bx-795-10.0
